Set: LRRC42
Organism: Homo sapiens
Source: Harmonizome dataset CM4AI KOLF21J CRISPRi Gene Perturbation Atlas
Set type: gene perturbation
Association: gene-gene perturbation associations by differential expression of gene A following perturbation of gene B
Measurement: gene expression by RNA-seq
leucine rich repeat containing 42.  (NCBI Entrez Gene Database, 115353)

Increased expression (196):
WEE2, HES7, SERPINE3, CNTNAP4, PNMA5, PEAR1, SLC25A41, SH2D6, TMEM191C, FAM90A1, TNNI2, PON1, TMEM176A, NTRK2, TMPRSS11D, HLX, LY86, NYAP2, AKR7L, PRPF31, HEATR9, CD19, CSMD3, PLCH1, LGALS4,
LGALS9, CPLX3, ASGR2, DNAAF3, MPP4, MYL3, CFAP57, NDUFB1, PRDM11, IL2RA, MUC22, C6orf58, SULT1A2, CEP295NL, MSC, MSN, DRP2, TDRD9, CRH, ATP8B4, CLCF1, ARHGDIG, CSNK2A2IP, TUBGCP4, CCER2,
FRG2C, SRGN, STX1B, ATRIP, FOXC2, RAB36, OR52E4, ST6GALNAC4, C3AR1, SQOR, SPMIP10, LRRC8C-DT, CTXND1, SPAAR, MINDY4B, H2BW2, STPG4, CFAP141, MATCAP2, CMKLR1, SPATA22, ARID2, IL31RA, NXPE1, TEX101,
LGALS7B, TNFSF13B, WDR38, COXFA4L2, LIPK, ULBP1, BHLHA9, GJD2, HTR3B, ABCA9, SYT15, FAM107A, WNT9B, HAL, HIVEP3, S100G, EXOC3L4, TAS2R30, SGCD, NLRC3, TRIM55, EMP1, FAM209B, APBB1IP, CCDC78,
TEKT5, SNW1, GRIN3B, SLC22A24, CBX8, CD248, HCRT, PTGIR, SALL1, TMEM255A, LCN2, KLF4, ADAM2, CALHM2, HKDC1, RNF125, LRRK2, KLK5, PLCD4, CD27, FKBP1C, TRIM7, ORM2, INSL3, ADAM12,
MEPE, KCNA7, GNMT, NR5A1, RELN, LY96, ITGB3, ARL13A, CRYBA1, GLRB, GDPD3, AGAP2, TP63, GAS2L3, MZT2B, CCDC87, KCNK15, TAS2R46, ITGAM, ADAM21, GREM1, AMDHD1, TMPRSS12, AGBL2, CIB3,
SHISA6, AZU1, CLNK, CCDC89, PRSS22, SNAI2, RASGRF1, CD22, SLIT2, APOA1, VWC2L, ZNF648, SNTN, CACNA2D3, STAB1, TIGIT, SEMG1, NIM1K, MR1, HAMP, PHOX2A, ERICH3, ERICH6, GBA3, GNG8,
COL22A1, FGF10, CYP4Z1, RGN, TBC1D26, PRSS51, ZMYND19, CYP19A1, RAD21L1, ULK1, SLC15A2, RFLNB, MOB3A, RTL6, PEX5, FSCN3, SEL1L3, EPB41L1, ELL, NKAPD1, CLTC

Decreased expression (61):
- RADX (RPA1 related single stranded DNA binding protein, X-linked)
- ZBTB49 (zinc finger and BTB domain containing 49)
- ZNF184 (zinc finger protein 184)
- SLC5A10 (solute carrier family 5 member 10)
- SUSD1 (sushi domain containing 1)
- VPS26B (VPS26 retromer complex component B)
- DTNB (dystrobrevin beta)
- MRPL24 (mitochondrial ribosomal protein L24)
- DHRS4 (dehydrogenase/reductase 4)
- METTL18 (methyltransferase 18, RPL3 N3(tau)-histidine)
- SYNPO2L (synaptopodin 2 like)
- NUP50 (nucleoporin 50)
- ADGRE2 (adhesion G protein-coupled receptor E2)
- JCAD (junctional cadherin 5 associated)
- EIF4H (eukaryotic translation initiation factor 4H)
- HSF2BP (heat shock transcription factor 2 binding protein)
- NELFCD (negative elongation factor complex member C/D)
- PARK7 (Parkinsonism associated deglycase)
- SLC35D1 (solute carrier family 35 member D1)
- SPMIP6 (sperm microtubule inner protein 6)
- SDHAF1 (succinate dehydrogenase complex assembly factor 1)
- RXFP1 (relaxin family peptide receptor 1)
- CCNB1 (cyclin B1)
- LRRC42 (leucine rich repeat containing 42)
- SMARCE1 (SWI/SNF related BAF chromatin remodeling complex subunit E1)
- CTNS (cystinosin, lysosomal cystine transporter)
- RND1 (Rho family GTPase 1)
- SYT13 (synaptotagmin 13)
- RPL7 (ribosomal protein L7)
- RPS6KB2 (ribosomal protein S6 kinase B2)
- ZNF658 (zinc finger protein 658)
- BCAS3 (BCAS3 microtubule associated cell migration factor)
- GABBR1 (gamma-aminobutyric acid type B receptor subunit 1)
- C22orf23 (chromosome 22 open reading frame 23)
- FBXO15 (F-box protein 15)
- SBK1 (SH3 domain binding kinase 1)
- LPP (LIM domain containing preferred translocation partner in lipoma)
- ALDH1A1 (aldehyde dehydrogenase 1 family member A1)
- PLA2G4B (phospholipase A2 group IVB)
- FXYD6 (FXYD domain containing ion transport regulator 6)
- CCDC60 (coiled-coil domain containing 60)
- MAP7D2 (MAP7 domain containing 2)
- TNFRSF25 (TNF receptor superfamily member 25)
- OLFM3 (olfactomedin 3)
- C3orf49 (chromosome 3 open reading frame 49)
- DENND4A (DENN domain containing 4A)
- FZD8 (frizzled class receptor 8)
- CNTNAP5 (contactin associated protein family member 5)
- IFNGR2 (interferon gamma receptor 2)
- HIBCH (3-hydroxyisobutyryl-CoA hydrolase)
- ATP5F1C (ATP synthase F1 subunit gamma)
- TSPAN6 (tetraspanin 6)
- RNF4 (ring finger protein 4)
- TBC1D10B (TBC1 domain family member 10B)
- OGFOD2 (2-oxoglutarate and iron dependent oxygenase domain containing 2)
- CPSF3 (cleavage and polyadenylation specific factor 3)
- GOLGA2 (golgin A2)
- TBCC (tubulin folding cofactor C)
- DUSP18 (dual specificity phosphatase 18)
- SLC29A4 (solute carrier family 29 member 4)
- RNF157 (ring finger protein 157)
